Organism: Homo sapiens
Source: Harmonizome dataset Tahoe Therapeutics Tahoe 100M Perturbation Atlas
Set type: drug perturbation
Association: gene-drug perturbation associations by differential expression of gene following drug perturbation
Measurement: gene expression by RNA-seq

Increased expression (100):
HSP90B1, GOLGA4, HSP90AA1, BOD1L1, EGR1, RPS12, SQSTM1, YBX3, ERRFI1, HSP90AB1, POLR2A, EIF1, TPT1, RBM39, ARL15, FTH1, TPI1, TXNIP, HLA-B, FUS, CAVIN1, DDX5, LUC7L3, SMYD3, JMJD1C,
KTN1, CANX, H3-3B, IPO7, PRRC2B, NAP1L1, RABGEF1, CHD4, EIF5B, EEF2, HLA-C, ATXN1L, AFF4, GOLGB1, TPM3, SRRM2, ABTB2, NFE2L1, B2M, EZR, DDX24, STAT1, RIOK3, R3HDM2, TTC3,
YAP1, CRIM1, BRD2, PPP1R15A, HSPA8, SMARCA5, NOP56, RPL4, ABL2, ATP1B3, MAP1LC3B, BRD4, NASP, PALM2AKAP2, RTN4, TAF7, RPL26, RNF111, RPS8, SFTPA2, ANXA5, JUN, NFKBIZ, LHFPL6, BHLHE40,
NOP58, USP53, HSPD1, HIP1, GPRC5A, CHD8, RBMX, ANKZF1, YWHAE, DENND4A, BZW1, LGALS12, KLF10, RALA, FTL, RPS6, SYNE2, CLIP1, HLA-E, CUL5, CAPRIN2, NAMPT, EIF2AK1, WWC2, RACK1

Decreased expression (100):
VIM, LDHA, FNDC3B, TMSB10, DNER, UACA, GAPDH, AGAP1, PTMA, INTS6, HMGA2, CD44, TOP2A, POTEF, NAV2, NT5E, SPAG9, TAS2R14, PITPNC1, THSD4, PRELID2, ZNF292, TPM4, CENPF, PKM,
HJURP, PTK2, PDE8A, HILPDA, MBD5, SETD5, PYGL, OSMR, GBE1, FMN1, ZC3HAV1, TANC2, VCL, NBEAL1, LPP, BIRC6, NALCN, AUH, RAI14, MCTP1, CELF1, ERO1A, ZBTB20, PTPN12, CHSY1,
USP34, NCEH1, AKAP13, AKAP10, BRIP1, SCFD1, TBL1XR1, TBC1D5, ENO2, NR3C1, ANKRD28, PRH1, CNOT2, MAP3K20, ABL1, PPFIBP1, DIAPH3, DDX46, TPX2, ITGB1, ACTR3, MT2A, HBS1L, SGO2, PRSS23,
R3HDM1, MARK3, CKAP2, LRRFIP1, PBX3, SBF2, ACER3, SS18, ARMH4, SMC4, MARCKS, ATXN1, NF1, PRKCE, APBB2, PHLDB2, SMAP1, BASP1, TRIP12, CDH4, SNX14, SRGAP1, NEDD4, NIBAN2, ARHGAP18

Gene set: Idarubicin (hydrochloride)_SW 1271
Idarubicin (hydrochloride) perturbation in SW 1271 cell line (Tahoe Therapeutics)
